LJP009 HCC515 24H-MLN-8054-0.12
Homo sapiens, Enrichr library LINCS L1000 Chem Pert

Set type: genes differentially expressed after treatment with a drug or compound
Resource: https://clue.io/

Up-regulated or higher (32):
C1orf115 CASP7 CIAO3 CSF2RB E2F2 FGFR1 GAS1 HEATR1 HOXB2 HOXB6 HSPA2 LTB MT1E MT1F MTUS1 NEFL NEFM NNMT NR2F2 OXA1L PCLAF PDGFRL PEX11A PROM1 PTPRE
RARRES1 RPL38 SERPINA3 SFRP1 SPRED2 TPM2 XIST

Down-regulated or lower (35):
- BACE2 (beta-secretase 2)
- CD163 (CD163 molecule)
- CDC42BPA (CDC42 binding protein kinase alpha)
- CLIC3 (CLIC family member 3)
- CNPY3 (canopy FGF signaling regulator 3)
- CP (ceruloplasmin)
- DUSP10 (dual specificity phosphatase 10)
- EIF5A (eukaryotic translation initiation factor 5A)
- EPHA3 (EPH receptor A3)
- FEZ1 (fasciculation and elongation protein zeta 1)
- FHL1 (four and a half LIM domains 1)
- GLUD1 (glutamate dehydrogenase 1)
- H4C3 (H4 clustered histone 3)
- HK1 (hexokinase 1)
- HPGD (15-hydroxyprostaglandin dehydrogenase)
- ID1 (inhibitor of DNA binding 1)
- ID4 (inhibitor of DNA binding 4)
- IFITM1 (interferon induced transmembrane protein 1)
- INAVA (innate immunity activator)
- KRT23 (keratin 23)
- MAGEA3 (MAGE family member A3)
- MMD (monocyte to macrophage differentiation associated)
- NEBL (nebulette)
- NEDD9 (neural precursor cell expressed, developmentally down-regulated 9)
- NRCAM (neuronal cell adhesion molecule)
- PITX1 (paired like homeodomain 1)
- PSMD9 (proteasome 26S subunit, non-ATPase 9)
- PTX3 (pentraxin 3)
- RAB4A (RAB4A, member RAS oncogene family)
- RCBTB2 (RCC1 and BTB domain containing protein 2)
- S100P (S100 calcium binding protein P)
- SLC39A8 (solute carrier family 39 member 8)
- SSBP2 (single stranded DNA binding protein 2)
- TRIM29 (tripartite motif containing 29)
- VSIG4 (V-set and immunoglobulin domain containing 4)
